Organism: Homo sapiens
Source: Enrichr library LINCS L1000 Chem Pert
Set type: genes differentially expressed after treatment with a drug or compound
Resource: https://clue.io/

Up-regulated or higher (77):
PHGDH, CRIPT, ARHGAP33, PPP1R14B, DERA, ZP2, HOMER2, REEP5, CD44, AK2, PRDM5, GLP2R, HAVCR1, TFDP1, DDX28, PPCDC, GPR22, MYCBP2, IGHM, COPZ2, KLHL21, ENDOU, PTK2B, CTBP1, EAF2,
WASHC3, KNOP1, ZNRF4, CYLD, HSP90B1, ABCA4, CALD1, DICER1, SMC3, ZNF84, PSMB5, UTP14A, RFX1, NPAT, DGCR11, SHTN1, C5, RIMS2, ATP2A3, KIF18B, MELK, POLR1HASP, CDC14A, HSPH1, HLTF,
GATA1, HFE, PPIA, KDELR2, CAPG, CD81, AASS, PPFIBP2, CNOT6, HNF4G, TLCD3A, BRD3OS, USP15, REG1CP, LAP3, FOXC2, ZNF839, MARS1, ANKRD12, ADGRE5, FBXL12, SLC7A6, HEMK1, ZNF586, CEP104,
SPEN, KCNJ12

Down-regulated or lower (61):
CTSE, H4C4, CDKN2A, BABAM2, ATF4, COL8A1, ASS1, ATXN7L1, ADI1, TMEM109, ARTN, SATB1, PRKAR1B, ATG2A, STAT5B, ALDH7A1, C2orf72, RXYLT1, POP4, EFHD1, DNAH3, SPICE1, FGA, RETREG2, ADCY2,
ADAMTS2, ART3, ABCC8, TRIB3, CPSF1, OTUB1, ABCG1, CLPP, CXCR3, AOX1, ACAT1, CD6, ZNF821, EHMT1, CCL5, CALM1, ATP9A, AURKA, ACBD3, DGCR6L, AOAH, ATN1, FAM222B, FBRS, ERG28,
TMEM230, DYNLL1, CISD1, CA5BP1, CLOCK, HDGFL3, ASMT, ENPP1, ARPP19, EXOC2, CGREF1

Gene list: CPC007 HCC515 6H-BRD-K58214070-10.0
